Organism: Homo sapiens
Source: Harmonizome dataset Tahoe Therapeutics Tahoe 100M Perturbation Atlas
Set type: drug perturbation
Association: gene-drug perturbation associations by differential expression of gene following drug perturbation
Measurement: gene expression by RNA-seq

Increased expression (100):
HSP90AB1, HNRNPA2B1, SCD, AREG, NAP1L1, TPT1, ITGB1, RPS12, PABPC1, RRM2, RTN4, SFPQ, TPM3, HUWE1, HSP90AA1, ASPH, DNAJC5, YBX3, BNIP3L, PPP1R15A, DDX5, RPS2, RPS3, GANAB, HSPA8,
HNRNPA1, TMEM41B, MYL6, EIF4A2, YTHDC1, SET, ANKRD36, UBC, CSNK1A1, CLTC, HSPA9, PCBP2, SPAG9, TRMT112, TRA2B, APLP2, EZR, CCT5, EEF2, ITGA2, ATP5F1B, AP2B1, RPL9, AKAP9, HNRNPH1,
P4HA1, RFLNA, SERINC1, CEP95, RPL26, NFE2L1, ERO1A, YBX1, BRD2, TM9SF3, CLDND1, JMJD1C, SPTAN1, MAGEA4, HSPA4, MCL1, DSCAM, ARRDC3, SERBP1, ADM, MSH6, SMC4, MACF1, NSUN2, TJP1,
STK4, RPS27A, KTN1, MIB1, CHD1, RIMKLB, ITSN2, MYH9, SUPT16H, PSMD11, HNRNPH3, UBA2, TAF1, AKT3, ARF4, SRSF6, DSPP, CDC37, HIVEP2, NPM1, TM4SF1, PIK3R3, UBR4, USP9X, CCNL1

Decreased expression (100):
- TMSB10 (thymosin beta 10)
- NLGN1 (neuroligin 1)
- VIM (vimentin)
- SEMA3A (semaphorin 3A)
- ALDH1A1 (aldehyde dehydrogenase 1 family member A1)
- GAPDH (glyceraldehyde-3-phosphate dehydrogenase)
- MMP12 (matrix metallopeptidase 12)
- PCDH7 (protocadherin 7)
- ROBO2 (roundabout guidance receptor 2)
- FTL (ferritin light chain)
- RPLP1 (ribosomal protein lateral stalk subunit P1)
- LRRTM4 (leucine rich repeat transmembrane neuronal 4)
- DLC1 (DLC1 Rho GTPase activating protein)
- TENM3 (teneurin transmembrane protein 3)
- SEMA3C (semaphorin 3C)
- ERBB4 (erb-b2 receptor tyrosine kinase 4)
- DPYD (dihydropyrimidine dehydrogenase)
- CELF2 (CUGBP Elav-like family member 2)
- NHSL1 (NHS like 1)
- SYT1 (synaptotagmin 1)
- ERRFI1 (ERBB receptor feedback inhibitor 1)
- RPS6 (ribosomal protein S6)
- HMGA2 (high mobility group AT-hook 2)
- RASAL2 (RAS protein activator like 2)
- NEBL (nebulette)
- RPL19 (ribosomal protein L19)
- CCN2 (cellular communication network factor 2)
- CCND1 (cyclin D1)
- CCT4 (chaperonin containing TCP1 subunit 4)
- CNRIP1 (cannabinoid receptor interacting protein 1)
- KIF5B (kinesin family member 5B)
- RPS16 (ribosomal protein S16)
- PTMA (prothymosin alpha)
- ZNF804A (zinc finger protein 804A)
- TAS2R14 (taste 2 receptor member 14)
- TEAD1 (TEA domain transcription factor 1)
- RPS19 (ribosomal protein S19)
- CLDN1 (claudin 1)
- EHBP1 (EH domain binding protein 1)
- SRGAP1 (SLIT-ROBO Rho GTPase activating protein 1)
- MGAT4C (MGAT4 family member C)
- HSPB1 (heat shock protein family B (small) member 1)
- YAP1 (Yes1 associated transcriptional regulator)
- STARD4 (StAR related lipid transfer domain containing 4)
- TMEM123 (transmembrane protein 123)
- SNCA (synuclein alpha)
- MYL12B (myosin light chain 12B)
- CDK6 (cyclin dependent kinase 6)
- USP34 (ubiquitin specific peptidase 34)
- EIF4G3 (eukaryotic translation initiation factor 4 gamma 3)
- RERE (arginine-glutamic acid dipeptide repeats)
- RPS20 (ribosomal protein S20)
- ZBTB20 (zinc finger and BTB domain containing 20)
- ANKRD28 (ankyrin repeat domain 28)
- CARD16 (caspase recruitment domain family member 16)
- LOC112694756 (uncharaterized LOC112694756)
- RPL23 (ribosomal protein L23)
- SERPINB2 (serpin family B member 2)
- PTMS (parathymosin)
- MAP4 (microtubule associated protein 4)
- POTEF (POTE ankyrin domain family member F)
- ITGBL1 (integrin subunit beta like 1)
- NR5A2 (nuclear receptor subfamily 5 group A member 2)
- ADGRG6 (adhesion G protein-coupled receptor G6)
- RPL31 (ribosomal protein L31)
- RPS5 (ribosomal protein S5)
- PDIA3 (protein disulfide isomerase family A member 3)
- SMURF2 (SMAD specific E3 ubiquitin protein ligase 2)
- RPS24 (ribosomal protein S24)
- DKK1 (dickkopf Wnt signaling pathway inhibitor 1)
- OLR1 (oxidized low density lipoprotein receptor 1)
- RIMS2 (regulating synaptic membrane exocytosis 2)
- HERC4 (HECT and RLD domain containing E3 ubiquitin protein ligase 4)
- EGR1 (early growth response 1)
- RPL35A (ribosomal protein L35a)
- TPI1 (triosephosphate isomerase 1)
- KCNQ5 (potassium voltage-gated channel subfamily Q member 5)
- BCHE (butyrylcholinesterase)
- ZFAND3 (zinc finger AN1-type containing 3)
- RPLP2 (ribosomal protein lateral stalk subunit P2)
- RPL27A (ribosomal protein L27a)
- RPS14 (ribosomal protein S14)
- VTI1A (vesicle transport through interaction with t-SNAREs 1A)
- GCG (glucagon)
- HMGA1 (high mobility group AT-hook 1)
- RTN3 (reticulon 3)
- RPL28 (ribosomal protein L28)
- S100A6 (S100 calcium binding protein A6)
- ACTG1 (actin gamma 1)
- NFAT5 (nuclear factor of activated T cells 5)
- EGLN1 (egl-9 family hypoxia inducible factor 1)
- ELP4 (elongator acetyltransferase complex subunit 4)
- H1-0 (H1.0 linker histone)
- TBL1XR1 (TBL1X/Y related 1)
- LMO7 (LIM domain 7)
- RPL32 (ribosomal protein L32)
- ANKRD12 (ankyrin repeat domain 12)
- LARP1 (La ribonucleoprotein 1, translational regulator)
- XPO1 (exportin 1)
- MSRB3 (methionine sulfoxide reductase B3)

Set: Quinestrol_A-427
Quinestrol perturbation in A-427 cell line (Tahoe Therapeutics)
